Organism: Homo sapiens
Source: Enrichr library RNA-Seq Disease Gene and Drug Signatures from GEO
Set type: genes differentially expressed between conditions of a GEO RNA-seq study
Resource: http://www.ncbi.nlm.nih.gov/geo/

Up-regulated or higher (498):
ABCA13, ABCB11, ABCC9, AC240274, ACTB, ACTG1, ADAMTS9, ADAMTSL3, ADCY9, ADGRV1, AFDN, AGAP4, AHNAK, AHNAK2, AKAP12, AKAP13, AKAP9, AL354828, ALMS1, ANK2, ANK3, ANKLE2, ANKRD17, ANKRD20A1, ANKRD30BL,
ANKRD36, ANKRD36C, APC, APLNR, APLP2, APOB, APOC1, APOD, APOE, APOLD1, AQP1, AQP4, ARFGEF3, ARHGAP35, ARHGEF12, ARHGEF34P, ARHGEF35, ARHGEF5, ARID1B, ASB3, ASH1L, ASTN2, ASXL2, ATP10B, ATP1A1,
ATP9B, BAZ2B, BIRC6, BLOC1S6, BLTP1, BLTP2, BOD1L1, BRCA1, BRCA2, BRD10, C3, C4A, C4B, C4orf36, CACNA1A, CACNA1E, CADPS, CASP8AP2, CCDC144A, CCDC90B, CD163, CD44, CD74, CDH23, CENPF,
CEP170, CEP170P1, CEP350, CFAP54, CFLAR, CHD4, CHD7, CHD8, CHI3L1, CLIP1, CLU, CMYA5, CNNM2, CNTNAP1, CNTNAP3, CNTNAP3B, COL6A6, COPA, CR1, CRYAB, CSKMT, CSMD1, CSMD2, CSMD3, CST3,
CTAGE15, CTNNB1, CTNND1, CTSB, CTSD, CUBN, CYP3A5, CYSLTR1, DCDC1, DCLK1, DEPP1, DICER1, DMBT1, DMXL2, DNAH1, DNAH10, DNAH11, DNAH17, DNAH2, DNAH3, DNAH5, DNAH6, DNAH7, DNAH9, DNAJB1,
DNAJC10, DNHD1, DNM1P47, DNTTIP2, DOCK4, DOCK5, DOCK8, DOP1A, DPYSL2, DSP, DST, DTNA, DYNC1H1, DYNC2H1, ECPAS, EEF1A1, EIF4A1, EIF4A2, EIF4B, EML2, EPB41L4A, ERBIN, ERVW-1, FAM107A, FAM153A,
FAM228B, FAM241A, FAM90A24, FAT1, FAT2, FAT3, FAT4, FBN1, FBXO9, FCGR2A, FGF23, FLG, FLG2, FLNB, FLNC, FLT1, FMN1, FRAS1, FREM1, FREM2, FRK, FRY, FSIP2, FTO, GAGE2E,
GAPDH, GCN1, GFAP, GLRX5, GLUL, GNRHR2, GOLGA2, GOLGA4, GOLGA8DP, GOLGB1, GPNMB, GSN, GTF2IRD2B, HBB, HDAC9, HDLBP, HEATR5A, HECTD4, HERC1, HERC2, HERC2P3, HERC2P9, HIPK2, HLA-DQA1, HLA-DRA,
HMCN1, HRNR, HSP90AA1, HSP90AB1, HSPA1A, HSPA1B, HSPA5, HTT, HUWE1, HYDIN, HYDIN2, IGF2R, IGHVII-30-43, INTU, ITPR1, KIAA1328, KIF1B, KMT2A, KMT2C, KMT2D, KPNA5, KYNU, LAMA1, LAMA2, LDHA,
LPA, LPIN1, LRIG1, LRP1, LRP2, LRRC37A17P, LRRC37A2, LRRC37A4P, MAB21L3, MACF1, MAGI2, MAP1A, MAP1B, MAP4K4, MAPK9, MAST4, MDN1, MGA, MIPOL1, MKI67, MORC4, MOSPD2, MPDZ, MPZ, MT3,
MTURN, MUC12, MUC16, MUC17, MUC3A, MUC4, MUC5B, MUC6, MYCBP2, MYH1, MYH13, MYH4, NAIP, NAMPT, NAV3, NBEA, NBPF10, NBPF12, NBPF14, NBPF19, NBPF20, NBPF26, NBPF9, NCKAP5, NCOA2,
NEB, NEDD4, NF1, NLRP1, NOMO1, NOMO2, NOMO3, NOPCHAP1, NOTCH2, NPIPA1, NPIPB11, NPIPB3, NPIPB4, NPIPB5, NRSN1, NRXN1, NUP214, OBSCN, ODF2L, OPHN1, ORC4, PADI2, PAK1, PARP15, PCDH15,
PCLO, PCNX4, PCSK5, PDE4DIP, PEAK1, PFKFB3, PGA3, PGK1, PGM5P2, PHB2, PHC3, PHLPP2, PKD1L2, PKHD1, PKHD1L1, PKM, PLCE1, PLCG2, PLEKHB1, PLLP, PMP2, PMP22, POLQ, POM121, POTEE,
POTEJ, PPEF2, PPIP5K1, PRAMEF15, PRAMEF25, PRAMEF6, PRAMEF9, PRKDC, PRPF8, PRR14L, PRRC2C, PRUNE2, PSAP, PTCH2, PTGDS, PTPN13, RACK1, RALGAPA2, RANBP2, RASEF, REL, RELN, REV3L, REXO1L1P, REXO1L6P,
RGPD1, RGPD3, RGPD4, RGPD6, RGPD8, RIMBP3C, RP11-153M7, RP11-166B2, RP11-231C14, RP11-435I10, RP11-536C10, RP11-98J23, RPAP2, RPL10, RPL10A, RPL13, RPL15, RPL23, RPL27A, RPL3, RPL31, RPL32, RPL37A, RPL4, RPL41,
RPS12, RPS14, RPS19, RPS2, RPS20, RPS3, RPS6, RPS7, RPSA, RSPH10B2, RYR2, RYR3, S100A6, SACK1A, SACS, SAMD4A, SBF2, SCD, SCN7A, SCN8A, SCN9A, SERPINA3, SETD2, SETD5, SETX,
SFT2D2, SLC2A3, SLC39A14, SLC9A4, SMG1, SMG1P1, SMG1P3, SMG1P5, SNRNP200, SOD2, SORBS1, SORL1, SORT1, SPARC, SPATA31A1, SPATA31A3, SPATA31A5, SPATA31A6, SPATA31A7, SPDYE16, SPEN, SPINK9, SPP1, SPTA1, SPTAN1,
SPTBN1, SRGN, STAB2, STAT3, STK3, SULT1B1, SVEP1, SYNE1, SYNE2, SYTL2, SZT2, TAF1D, TANC2, TBC1D3B, TBC1D8B, TENM2, TENM3, TENM4, TEP1, TFPI, TG, TLN1, TMBIM6, TMEM182, TMEM212,
TMEM45A, TMSB10, TMSB4X, TNC, TNRC6A, TPI1, TPT1, TRANK1, TRIM22, TRIO, TTN, UBAP2L, UBC, UBR4, UBR5, UNC80, USH2A, USP17L11, USP17L20, USP17L22, USP17L23, USP17L9P, USP24, USP33, UTRN,
VCAN, VIM, VPS13B, VPS13C, VPS13D, WASHC2A, WASHC2C, WDFY3, WDPCP, WNK1, YIPF4, YLPM1, ZDBF2, ZFHX3, ZFHX4, ZFYVE26, ZNF106, ZNF160, ZNF354B, ZNF407, ZNF462, ZNF75A, ZNG1E

Down-regulated or lower (496):
SHOX, ANKRD46, SCG3, ELAVL3, PAIP2, PMM1, LIFR, SPNS2, C2CD2, CNIH1, PPM1A, CKB, DBNDD2, FGFR3, IFI44L, ZNF775, ABHD17A, IFI27, SPARCL1, SELENOP, RAB30, LUC7L3, NDRG2, TP53INP2, FEZ1,
PPDPF, LA16C-306E5, VSIR, RPS8, NACC2, HSPA8, EDNRB, ARHGAP23, CNP, FAM89A, PWP2, RAMP2, EPAS1, MLLT3, MOBP, GJA1, MT-ND4L, ARHGEF4, GNAQ, BCAS1, MRO, SIRT2, LCMT2, ADGRF5, MRAS,
EDN1, BGN, ALDOC, PDGFRB, TMEM144, CHCHD2, AC007325, AL513122, ZNF488, UQCRB, UBE2K, SNX12, GABBR1, WI2-1896O14, GPRC5B, SHISA6, ACAP3, DYNLL2, LSAMP, BOK, AC241377, JPT2, UBE2W, PCDH9, RP11-701H24,
CLTA, CARNS1, ADGRB1, PTP4A3, HSPA4, KBTBD11-OT1, SNTA1, TMEM125, CDH5, RP11-1113L8, ALPL, NEUROD2, BHLHE41, FAM168A, PAQR8, GJB6, DHCR24, RPL6P27, RASSF2, MT-CYB, ISY1-RAB43, ABCB1, TNFSF10, MSI2, GJB1,
MTCO1P12, MT-CO1, GTF2H2B, GPX4, PINK1, BEX4, IFI44, BCL2, DOC2B, MT1F, RASA4B, CXCL12, TSC22D4, B3GAT1, MTRNR2L12, SCN2B, ADIPOR2, GPD1L, SEMA3G, TTC4, MFGE8, MAP7D1, DDIT4, RP11-217O12, CH507-9B2,
CDC42EP4, ERMN, MAVS, CMTM5, TMEM165, IGFBP5, SYPL1, GLO1, HINT3, MSMO1, PAIP2B, GOPC, MTRNR2L7, KCNJ2, ZBTB20, MTND4P24, VEGFB, MBOAT2, PLD4, KIAA0930, UBE2G1, CLDND1, MARCKSL1, SRGAP2B, TMEM47,
LEF1, ASPNAT, FAM222A, RAB14, SLC39A11, C10orf105, RUNDC3B, ENHO, KCTD5, SIAE, DDAH1, RGS5, LIX1, IRF2BPL, ENG, HAPLN2, CENPB, RAB8B, FDFT1, TTYH1, SALL3, DIPK1B, SLC14A1, NCAN, AL022067,
SCRN1, LPAR4, MTRNR2L1, TBC1D12, GNG7, TCF3, FUT9, BST2, RPL3P4, SNRPN, EDIL3, NRBP2, AGPAT4, PPP2R5A, C2orf72, LYL1, NPHP3-ACAD11, CADM1, ABCA2, PRKCA, AC006509, YWHAE, SOBP, RAMP3, CSRP1,
ADAP1, MTRNR2L11, SLC39A10, PEA15, CTNNBIP1, MTRNR2L10, DCUN1D1, APLP1, CTD-2207O23, RAB12, ARHGAP12, MTCO2P12, MT-ATP8, PKIA, RPS24, PRKX, WIPF2, H4C3, LMO3, TCIM, RO60, PRKACB, MT-ND4, CERS1, GNG11,
GABRG1, NACC1, KIF1C, VOPP1, SDC4, KLK6, MT-CO2, INO80E, MXD4, ITPKB, CEND1, ETNPPL, TRAK2, HLA-B, CHST2, C1orf122, EIF4EBP2, ALDH6A1, ABAT, PRR18, CTD-2062F14, HEYL, NFE2L1, PON2, RPL23A,
NKX6-2, TMEM50B, ZNF768, SOX11, ATP5F1A, USP8, OLIG1, CALM1, CUL5, MTHFD2P1, HERC2P2, JAM2, SUGT1, S100B, SEMA7A, SRP14, MT1G, SHTN1, MMD, TLE5, CTD-2369P2, GMFB, ELOVL1, ISG15, KCNJ16,
NCALD, PRKAR2B, PDIA2, RAB18, RP11-325O24, ATP1A2, DEPTOR, MT1E, HIP1R, PAQR6, SOX8, RIDA, BLCAP, MAGED4B, SLC48A1, PLP1, NBL1, MTRNR2L4, IGFBP7, MT-ND1, HEPACAM, MYORG, CALN1, SLC1A2, DDX6,
PBXIP1, GS1-114I9, RP11-1070B7, AP000769, SMARCAD1, MTATP6P1, STMN1, TMEM184B, PRRG3, MT2A, PTAR1, LRRC4B, C1orf198, NPTX2, PPP1R1B, SLC4A4, GPCPD1, CTXND1, EFR3B, PTGDR2, CA11, VWF, SC5D, MTRNR2L8, GASK1B,
CDIP1, CABLES1, TRIM13, ADAM15, AIF1L, HIGD1A, CDK18, DBNDD1, DGCR6, DUSP26, LIMD2, PALM, TMEM88, CNPY3, BIN1, CXCL14, ADCYAP1R1, PITPNC1, CCNL1, GCSHP5, ARGLU1, RAPGEF3, CLEC3B, TEX101, MBP,
UPK3BL1, DNMT3A, KCNJ10, PPIL4, AC007192, TMEM151B, HS3ST1, TBC1D4, RP11-159D12, RPL18A, MT-CO3, HEG1, LMO2, MTND4P12, NTRK2, TOB2, HLA-C, MT-ND6, ABR, HIGD1B, CHST3, DPY30, NFU1, RAPGEF5, IL17D,
GPR37L1, NFIX, MTATP8P2, ARF6, DKK3, TMEM170B, SLC30A1, RP11-514O12, DUSP7, PKP4, CD34, MAFF, SKP1, PDGFB, ID4, PIGY, GTF2IP4, MAP6D1, SASH1, MAZ, NPDC1, GRAMD2B, MTRNR2L6, KIF5B, ITM2A,
MAG, EMCN, PPP2R2C, TCN2, PPP1R3C, TAX1BP3, NFYB, MTCO3P12, MIR9-1HG, LANCL1, SLC16A1, SMIM10L1, APOOL, AUTS2, CALM2, WNT3, C18orf32, FAM199X, RAB2A, GNA12, BAALC, ZDHHC20, MTSS2, PHYHIPL, FTL,
TF, BTBD9, CTDSP1, ZMIZ1, OLIG2, SAR1A, PAQR4, RP11-777B9, CD47, IFI6, RMND5A, CYYR1, FAM171B, OAZ2, KAT2B, IDI1, MT-ND5, SPOCK2, FAHD2CP, VXN, MT-ATP6, NCLN, RPL5, USP17L17, CTIF,
HOXB2, LUZP2, QKI, DPY19L1, SDC3, RXRA, RP11-577H5, KCTD12, GADD45G, MT-ND2, HYCC2, PTMA, GPIHBP1, RGCC, RP11-404G16, GJC2, ATOH8, SLC7A11, GLUD1, RTKN, MTND2P28, SMAD6, FTH1, RPS27A, ABCG2,
PIP5K1C, RNF44, ANKRD9, TMEM219, CHADL, ITGAV, CDKN1C, AHCYL1, PACS2, RNPC3, MAOA, SLC24A4, AC002398, PCYT2, H2AX, POU3F3, UBXN6, RTN4, PDK4, SGMS1, OGA

Gene set: ALS (Sporadic) Whole lumbar Spinal Cord GSE52946
Study: GSE52946
